Organism: Homo sapiens
Source: Enrichr library LINCS L1000 Chem Pert
Set type: genes differentially expressed after treatment with a drug or compound
Resource: https://clue.io/

Up-regulated or higher (17):
- AASS (aminoadipate-semialdehyde synthase)
- ABCA1 (ATP binding cassette subfamily A member 1)
- ADAMTS8 (ADAM metallopeptidase with thrombospondin type 1 motif 8)
- AHR (aryl hydrocarbon receptor)
- AKIRIN2-AS1
- AKR1A1 (aldo-keto reductase family 1 member A1)
- AKT1 (AKT serine/threonine kinase 1)
- AKTIP (AKT interacting protein)
- ANKRA2 (ankyrin repeat family A member 2)
- CDKN2D (cyclin dependent kinase inhibitor 2D)
- CFLAR (CASP8 and FADD like apoptosis regulator)
- DPYSL4 (dihydropyrimidinase like 4)
- FASTKD5 (FASTK mitochondrial RNA regulator 5)
- JMJD7 (jumonji domain containing 7)
- NEU2 (neuraminidase 2)
- PIGF (phosphatidylinositol glycan anchor biosynthesis class F)
- PLIN3 (perilipin 3)

Down-regulated or lower (29):
- ADAM5 (ADAM metallopeptidase domain 5 (pseudogene))
- ADRB2 (adrenoceptor beta 2)
- ANKRD36BP2 (ankyrin repeat domain 36B pseudogene 2)
- ARAP3 (ArfGAP with RhoGAP domain, ankyrin repeat and PH domain 3)
- ATP6V1C1 (ATPase H+ transporting V1 subunit C1)
- BABAM2 (BRISC and BRCA1 A complex member 2)
- BCKDHB (branched chain keto acid dehydrogenase E1 subunit beta)
- C2CD2 (C2 calcium dependent domain containing 2)
- CASP3 (caspase 3)
- CCDC33 (coiled-coil domain containing 33)
- CDC42 (cell division cycle 42)
- CMPK1 (cytidine/uridine monophosphate kinase 1)
- CPNE3 (copine 3)
- DDX17 (DEAD-box helicase 17)
- GABRG2 (gamma-aminobutyric acid type A receptor subunit gamma2)
- GFI1B (growth factor independent 1B transcriptional repressor)
- GRK3 (G protein-coupled receptor kinase 3)
- GUCY1A2 (guanylate cyclase 1 soluble subunit alpha 2)
- HDGFL3 (HDGF like 3)
- IGFBP1 (insulin like growth factor binding protein 1)
- LSR (lipolysis stimulated lipoprotein receptor)
- MAPKAPK2 (MAPK activated protein kinase 2)
- NOP14-AS1 (NOP14 antisense RNA 1)
- OXCT1 (3-oxoacid CoA-transferase 1)
- PLXND1 (plexin D1)
- PSME2 (proteasome activator subunit 2)
- RAI14 (retinoic acid induced 14)
- SEC61A2 (SEC61 translocon subunit alpha 2)
- SNTB2 (syntrophin beta 2)

Gene set: CPC014 VCAP 24H-g3420-10.0
